Gene set: dipivefrine-2744
Species: Homo sapiens
Database: Harmonizome dataset CMAP Signatures of Differentially Expressed Genes for Small Molecules
Set type: small molecule perturbation
Association: gene-small molecule associations by differential expression of gene following small molecule perturbation
Measurement: gene expression by microarray

Increased expression (97):
ACOX2, AGFG2, ALCAM, APP, ATOSB, ATP2A3, B9D2, BCAM, BCAN, CAPZB, CCDC69, CD160, CD79B, CEMIP, CHRNB2, CLBA1, CLSTN2, COL5A2, COPZ2, DNAI2, EFNA3, EMID1, ENO3, EPHB3, ERCC6,
FADS2, FBXL7, FBXO11, FHL1, GHRH, GPER1, H6PD, HAP1, HFE, HMGN5, HOXA1, HOXB2, HOXC4, HSF2BP, IL1B, KAT6A, KAZN, KBTBD11, KCNAB1, KCNMB3, KHK, KIAA0319L, LAT2, LGALS4, MAP3K9,
MED14, MED27, MVK, MVP, MYL4, NBL1, NCR2, NDRG2, NEDD4L, NF1, NF2, OGFR, OVGP1, PADI3, PCDH1, PLCH1, PODNL1, POU2F2, PPM1F, PTGER2, RAB33A, RAD52, RBMS2, RRAGD, SCHIP1,
SDF4, SH3BP5, SIGLEC6, SIRT5, SLC11A1, SLC46A3, SLC48A1, SLC8B1, SMOX, SNHG14, SOX2, TBX19, TDRD12, USB1, VEGFA, VPS37A, WAPL, WDR59, YIPF2, ZCCHC4, ZDHHC14, ZFP36L2

Decreased expression (97):
- A1CF (APOBEC1 complementation factor)
- ACSF2 (acyl-CoA synthetase family member 2)
- AFAP1 (actin filament associated protein 1)
- AFF4 (ALF transcription elongation factor 4)
- ALPK1 (alpha kinase 1)
- ALS2CL (ALS2 C-terminal like)
- ANXA2P3 (annexin A2 pseudogene 3)
- ARHGDIG (Rho GDP dissociation inhibitor gamma)
- ASPSCR1 (ASPSCR1 tether for SLC2A4, UBX domain containing)
- ATP8B1 (ATPase phospholipid transporting 8B1)
- BCL11B (BCL11 transcription factor B)
- CBX8 (chromobox 8)
- CCNK (cyclin K)
- CEACAM4 (CEA cell adhesion molecule 4)
- CHM (CHM Rab escort protein)
- CNR2 (cannabinoid receptor 2)
- DNAJA4 (DnaJ heat shock protein family (Hsp40) member A4)
- DNAL4 (dynein axonemal light chain 4)
- ELOVL4 (ELOVL fatty acid elongase 4)
- ENTREP1 (endosomal transmembrane epsin interactor 1)
- ERN2 (endoplasmic reticulum to nucleus signaling 2)
- EXO5 (exonuclease 5)
- F2R (coagulation factor II thrombin receptor)
- F3 (coagulation factor III, tissue factor)
- FAM131A (family with sequence similarity 131 member A)
- FAM204A (family with sequence similarity 204 member A)
- FBXW12 (F-box and WD repeat domain containing 12)
- FGL1 (fibrinogen like 1)
- FOXRED2 (FAD dependent oxidoreductase domain containing 2)
- FZD4 (frizzled class receptor 4)
- GINS4 (GINS complex subunit 4)
- GK3 (glycerol kinase 3)
- H2AC14 (H2A clustered histone 14)
- H2BC11 (H2B clustered histone 11)
- H2BC17 (H2B clustered histone 17)
- HIRA (histone cell cycle regulator)
- HMOX1 (heme oxygenase 1)
- IL22 (interleukin 22)
- IRF1 (interferon regulatory factor 1)
- KCNK12 (potassium two pore domain channel subfamily K member 12)
- KIAA0894
- KLF3 (KLF transcription factor 3)
- KMT5A (lysine methyltransferase 5A)
- KRI1 (KRI1 homolog)
- LINC03124 (long independently transcribed non-coding RNA 3124)
- MAB21L4 (mab-21 like 4)
- MB (myoglobin)
- METTL25B (methyltransferase like 25B)
- MMP15 (matrix metallopeptidase 15)
- MYO1F (myosin IF)
- NEAT1 (nuclear paraspeckle assembly transcript 1)
- NHEJ1 (non-homologous end joining factor 1)
- NIPAL2 (NIPA like domain containing 2)
- NRGN (neurogranin)
- NUDT18 (nudix hydrolase 18)
- ONECUT2 (one cut homeobox 2)
- PARD6A (par-6 family cell polarity regulator alpha)
- PCDHA6 (protocadherin alpha 6)
- PHACTR4 (phosphatase and actin regulator 4)
- PIK3R2 (phosphoinositide-3-kinase regulatory subunit 2)
- PLCB3 (phospholipase C beta 3)
- PRPH (peripherin)
- RAB3A (RAB3A, member RAS oncogene family)
- RALGPS2 (Ral GEF with PH domain and SH3 binding motif 2)
- RIC8B (RIC8 guanine nucleotide exchange factor B)
- RNPEPL1 (arginyl aminopeptidase like 1)
- RUNDC3B (RUN domain containing 3B)
- SAYSD1 (SAYSVFN motif domain containing 1)
- SLC9A2 (solute carrier family 9 member A2)
- SMG1 (SMG1 nonsense mediated mRNA decay associated PI3K related kinase)
- SMIM14 (small integral membrane protein 14)
- STAG3L1 (STAG3 cohesin complex component like 1 (pseudogene))
- STX1A (syntaxin 1A)
- SUZ12P1 (SUZ12 pseudogene 1)
- TET3 (tet methylcytosine dioxygenase 3)
- TICAM1 (TIR domain containing adaptor molecule 1)
- TMEM209 (transmembrane protein 209)
- TNKS2 (tankyrase 2)
- TPST2 (tyrosylprotein sulfotransferase 2)
- TRIM66 (tripartite motif containing 66)
- TRMT13 (tRNA methyltransferase 13)
- UBQLN4 (ubiquilin 4)
- UNC119 (unc-119 lipid binding chaperone)
- USP36 (ubiquitin specific peptidase 36)
- VEZT (vezatin, adherens junctions transmembrane protein)
- WASF2 (WASP family member 2)
- XRCC3 (X-ray repair cross complementing 3)
- ZBTB6 (zinc finger and BTB domain containing 6)
- ZCWPW1 (zinc finger CW-type and PWWP domain containing 1)
- ZNF160 (zinc finger protein 160)
- ZNF254 (zinc finger protein 254)
- ZNF286A (zinc finger protein 286A)
- ZNF408 (zinc finger protein 408)
- ZNF480 (zinc finger protein 480)
- ZNF552 (zinc finger protein 552)
- ZNF652 (zinc finger protein 652)
- ZNF721 (zinc finger protein 721)
